Erdafitinib _LOX-IMVI
Homo sapiens, Harmonizome dataset Tahoe Therapeutics Tahoe 100M Perturbation Atlas

Erdafitinib perturbation in LOX-IMVI cell line (Tahoe Therapeutics)

Set type: drug perturbation
Association: gene-drug perturbation associations by differential expression of gene following drug perturbation
Measurement: gene expression by RNA-seq

Increased expression (100):
- HSP90AA1 (heat shock protein 90 alpha family class A member 1)
- HSP90AB1 (heat shock protein 90 alpha family class B member 1)
- LDHA (lactate dehydrogenase A)
- EXT1 (exostosin glycosyltransferase 1)
- EEF2 (eukaryotic translation elongation factor 2)
- MYH9 (myosin heavy chain 9)
- EEF1A1 (eukaryotic translation elongation factor 1 alpha 1)
- ASPH (aspartate beta-hydroxylase)
- ENO1 (enolase 1)
- MCL1 (MCL1 apoptosis regulator, BCL2 family member)
- NDRG1 (N-myc downstream regulated 1)
- HNRNPA1 (heterogeneous nuclear ribonucleoprotein A1)
- FMNL2 (formin like 2)
- HSPD1 (heat shock protein family D (Hsp60) member 1)
- NALF1 (NALCN channel auxiliary factor 1)
- HSPA8 (heat shock protein family A (Hsp70) member 8)
- RPL23 (ribosomal protein L23)
- BACE2 (beta-secretase 2)
- TPM3 (tropomyosin 3)
- PKM (pyruvate kinase M1/2)
- RPS2 (ribosomal protein S2)
- VIM (vimentin)
- EIF4G2 (eukaryotic translation initiation factor 4 gamma 2)
- RPL7 (ribosomal protein L7)
- HIVEP2 (HIVEP zinc finger 2)
- PABPC1 (poly(A) binding protein cytoplasmic 1)
- PTPRG (protein tyrosine phosphatase receptor type G)
- PDE4D (phosphodiesterase 4D)
- TOP2A (DNA topoisomerase II alpha)
- PCBP2 (poly(rC) binding protein 2)
- HNRNPA2B1 (heterogeneous nuclear ribonucleoprotein A2/B1)
- RPS12 (ribosomal protein S12)
- NPM1 (nucleophosmin 1)
- ITGA6 (integrin subunit alpha 6)
- GBE1 (1,4-alpha-glucan branching enzyme 1)
- POTEF (POTE ankyrin domain family member F)
- SET (SET nuclear proto-oncogene)
- RPS8 (ribosomal protein S8)
- APLP2 (amyloid beta precursor like protein 2)
- MKI67 (marker of proliferation Ki-67)
- PHLDA1 (pleckstrin homology like domain family A member 1)
- YBX1 (Y-box binding protein 1)
- RPL3 (ribosomal protein L3)
- RPS4X (ribosomal protein S4 X-linked)
- FOXP1 (forkhead box P1)
- EGR1 (early growth response 1)
- RPL17-C18orf32 (RPL17-C18orf32 readthrough)
- EEF1G (eukaryotic translation elongation factor 1 gamma)
- DYNC1H1 (dynein cytoplasmic 1 heavy chain 1)
- CENPF (centromere protein F)
- RPL30 (ribosomal protein L30)
- DNAJC5 (DnaJ heat shock protein family (Hsp40) member C5)
- RACK1 (receptor for activated C kinase 1)
- OCA2 (OCA2 melanosomal transmembrane protein)
- RPS17 (ribosomal protein S17)
- PRKDC (protein kinase, DNA-activated, catalytic subunit)
- ARFGEF3 (ARFGEF family member 3)
- SIPA1L1 (signal induced proliferation associated 1 like 1)
- CD44 (CD44 molecule (IN blood group))
- IPO7 (importin 7)
- SFTPA2 (surfactant protein A2)
- HMGA2 (high mobility group AT-hook 2)
- RPLP0 (ribosomal protein lateral stalk subunit P0)
- SPIRE1 (spire type actin nucleation factor 1)
- ZSWIM6 (zinc finger SWIM-type containing 6)
- SPTBN1 (spectrin beta, non-erythrocytic 1)
- NAV1 (neuron navigator 1)
- PDIA6 (protein disulfide isomerase family A member 6)
- FLNA (filamin A)
- SDCCAG8 (SHH signaling and ciliogenesis regulator SDCCAG8)
- INTS6 (integrator complex subunit 6)
- NCOR2 (nuclear receptor corepressor 2)
- LINGO2 (leucine rich repeat and Ig domain containing 2)
- ABL1 (ABL proto-oncogene 1, non-receptor tyrosine kinase)
- LOC102724023 (glutamine amidotransferase class 1 domain containing 3B)
- MAN1A2 (mannosidase alpha class 1A member 2)
- SCRN1 (secernin 1)
- RPS27 (ribosomal protein S27)
- STC1 (stanniocalcin 1)
- PTPRD (protein tyrosine phosphatase receptor type D)
- STAT1 (signal transducer and activator of transcription 1)
- RAD51B (RAD51 paralog B)
- FTH1 (ferritin heavy chain 1)
- SMC4 (structural maintenance of chromosomes 4)
- FOSL1 (FOS like 1, AP-1 transcription factor subunit)
- CCDC80 (coiled-coil domain containing 80)
- RPS7 (ribosomal protein S7)
- EGFR (epidermal growth factor receptor)
- ITGA3 (integrin subunit alpha 3)
- YWHAZ (tyrosine 3-monooxygenase/tryptophan 5-monooxygenase activation protein zeta)
- HNRNPU (heterogeneous nuclear ribonucleoprotein U)
- PCDH11X (protocadherin 11 X-linked)
- IMMP2L (inner mitochondrial membrane peptidase subunit 2)
- ADGRB3 (adhesion G protein-coupled receptor B3)
- XRCC5 (X-ray repair cross complementing 5)
- KCNMA1 (potassium calcium-activated channel subfamily M alpha 1)
- KTN1 (kinectin 1)
- RBMS3 (RNA binding motif single stranded interacting protein 3)
- GOLGB1 (golgin B1)
- ITGA2 (integrin subunit alpha 2)

Decreased expression (100):
- GAPDH (glyceraldehyde-3-phosphate dehydrogenase)
- MMP12 (matrix metallopeptidase 12)
- UBR5 (ubiquitin protein ligase E3 component n-recognin 5)
- KDM3A (lysine demethylase 3A)
- TPT1 (tumor protein, translationally-controlled 1)
- ADAMTS6 (ADAM metallopeptidase with thrombospondin type 1 motif 6)
- ENKUR (enkurin, TRPC channel interacting protein)
- RBM39 (RNA binding motif protein 39)
- PTMA (prothymosin alpha)
- PTK2 (protein tyrosine kinase 2)
- WSB1 (WD repeat and SOCS box containing 1)
- CD109 (CD109 molecule)
- CNOT2 (CCR4-NOT transcription complex subunit 2)
- PLEKHA5 (pleckstrin homology domain containing A5)
- PARD3 (par-3 family cell polarity regulator)
- ACTG1 (actin gamma 1)
- ZNF292 (zinc finger protein 292)
- EPB41L2 (erythrocyte membrane protein band 4.1 like 2)
- SPAG9 (sperm associated antigen 9)
- ANXA2 (annexin A2)
- ZFAND3 (zinc finger AN1-type containing 3)
- TMSB10 (thymosin beta 10)
- CDK17 (cyclin dependent kinase 17)
- HAS2 (hyaluronan synthase 2)
- RAB3GAP1 (RAB3 GTPase activating protein catalytic subunit 1)
- QKI (QKI, KH domain containing RNA binding)
- WDR45B (WD repeat domain 45B)
- PUM2 (pumilio RNA binding family member 2)
- PRKG1 (protein kinase cGMP-dependent 1)
- NF1 (neurofibromin 1)
- HSP90B1 (heat shock protein 90 beta family member 1)
- WDR43 (WD repeat domain 43)
- ADAM9 (ADAM metallopeptidase domain 9)
- YBX3 (Y-box binding protein 3)
- ATP13A3 (ATPase 13A3)
- TAF1D (TATA-box binding protein associated factor, RNA polymerase I subunit D)
- UGCG (UDP-glucose ceramide glucosyltransferase)
- TLE4 (TLE family member 4, transcriptional corepressor)
- NUP58 (nucleoporin 58)
- REV3L (REV3 like, DNA directed polymerase zeta catalytic subunit)
- PNISR (PNN interacting serine and arginine rich protein)
- MARCHF6 (membrane associated ring-CH-type finger 6)
- MKLN1 (muskelin 1)
- USP3 (ubiquitin specific peptidase 3)
- ARID4B (AT-rich interaction domain 4B)
- THOC2 (THO complex subunit 2)
- RNF145 (ring finger protein 145)
- RAB1A (RAB1A, member RAS oncogene family)
- MED13L (mediator complex subunit 13L)
- NAMPT (nicotinamide phosphoribosyltransferase)
- PAN3 (poly(A) specific ribonuclease subunit PAN3)
- BRWD1 (bromodomain and WD repeat domain containing 1)
- SRGAP1 (SLIT-ROBO Rho GTPase activating protein 1)
- STRN3 (striatin 3)
- CMSS1 (cms1 ribosomal small subunit homolog)
- HDAC9 (histone deacetylase 9)
- HELZ (helicase with zinc finger)
- AKT3 (AKT serine/threonine kinase 3)
- GNAS (GNAS complex locus)
- RASA2 (RAS p21 protein activator 2)
- APBB2 (amyloid beta precursor protein binding family B member 2)
- PHACTR1 (phosphatase and actin regulator 1)
- CAVIN1 (caveolae associated protein 1)
- NTM (neurotrimin)
- ADAMTS1 (ADAM metallopeptidase with thrombospondin type 1 motif 1)
- RPS24 (ribosomal protein S24)
- SLC8A1 (solute carrier family 8 member A1)
- BRWD3 (bromodomain and WD repeat domain containing 3)
- TMEM263 (transmembrane protein 263)
- MAPKAP1 (MAPK associated protein 1)
- HSPA5 (heat shock protein family A (Hsp70) member 5)
- NOP58 (NOP58 ribonucleoprotein)
- BIRC6 (baculoviral IAP repeat containing 6)
- ANKRD28 (ankyrin repeat domain 28)
- PPP2R2A (protein phosphatase 2 regulatory subunit Balpha)
- POU2F1 (POU class 2 homeobox 1)
- TRIO (trio Rho guanine nucleotide exchange factor)
- TANC2 (tetratricopeptide repeat, ankyrin repeat and coiled-coil containing 2)
- WAC (WW domain containing adaptor with coiled-coil)
- PSME4 (proteasome activator subunit 4)
- SMURF2 (SMAD specific E3 ubiquitin protein ligase 2)
- LUC7L3 (LUC7 like 3 pre-mRNA splicing factor)
- VDAC1 (voltage dependent anion channel 1)
- BTAF1 (B-TFIID TATA-box binding protein associated factor 1)
- KMT2C (lysine methyltransferase 2C)
- YES1 (YES proto-oncogene 1, Src family tyrosine kinase)
- AKAP12 (A-kinase anchoring protein 12)
- PDPK1 (3-phosphoinositide dependent protein kinase 1)
- RTN4 (reticulon 4)
- SBF2 (SET binding factor 2)
- FAM193A (family with sequence similarity 193 member A)
- ABL2 (ABL proto-oncogene 2, non-receptor tyrosine kinase)
- EIF4A1 (eukaryotic translation initiation factor 4A1)
- HP1BP3 (heterochromatin protein 1 binding protein 3)
- NRIP1 (nuclear receptor interacting protein 1)
- PTCHD4 (patched domain containing 4)
- MAP4K3 (mitogen-activated protein kinase kinase kinase kinase 3)
- ZMYM2 (zinc finger MYM-type containing 2)
- CDK12 (cyclin dependent kinase 12)
- RB1CC1 (RB1 inducible coiled-coil 1)
